# Next-Generation 5Xfad Alzheimer Study GSE142633 1

Organism: Mus musculus
Source: Enrichr library RNAseq Automatic GEO Signatures Mouse
Set type: genes differentially expressed between conditions of a GEO RNA-seq study

Up-regulated or higher (250):
Ctss, Runx1, Snx20, Chi3l1, H2-D1, Hvcn1, Naip2, Rpl32, Apbb1ip, Tnni2, Vav1, Arl11, Mcm3, Fam167b, Guca1a, Rab32, Gpr183, Rpl18a, Ccl4, Rpl10a-ps1, Lyz2, Cd22, Gngt2, Susd3, Pycard,
Vkorc1, Ifi27, Havcr2, Laptm5, Ptpn6, H2-DMb1, Cxcl16, Stard4, Dock2, Asb10, Cst3, Mpeg1, Ncf4, Lgals3, Lamp1, Cebpa, Cst7, Plaur, Bmf, Gm10275, P2ry6, Idh1, Cd81, Psen1, Ctsb,
Tspan4, Hmox1, Cd68, Btk, Rrbp1, Cx3cr1, Capg, Ly86, Aldh3b1, Sh3bp2, Serpina3n, St3gal6, Ms4a6c, Irf8, Slc37a2, Samsn1, Slc15a3, Myo1f, Lag3, App, Tnfsf8, Thy1, Ostf1, C1qc, Ctla2b,
Sp140, C3ar1, Itm2b, Gm7536, Igf1, Irag2, Cyth4, Ptpn18, Lat2, Tnfaip8l2, Rgs1, Ggta1, Lpxn, Hcar2, Ftl1, Fgr, Cxcl5, Creg1, Rnaset2a, Dbi, Clic1, Slamf9, Arpc1b, Cox6a2, Ctsl,
Gusb, Ncf2, Rpl39, Lamp2, St14, Lox, H2-Oa, Slc16a3, Tgfbr2, Tlr13, Gcsh, Rab7b, Pilra, Serp1, Csf1r, Spi1, Hexa, Cd74, Rgs10, Tmem176a, Cebpd, Psmb8, Gpsm3, Endou, Rpl23a,
Ctsc, Fcrl2, Rsu1, Ifnar2, Pmp22, Cyba, Cd86, Cd200r4, S100a1, Treml2, Trem2, C1qb, Apobec1, Aif1, S100a16, C1qa, Rpl10-ps3, Ccl6, C5ar1, Slc39a1, Pla2g15, Gpr65, Rab3il1, Lair1, Hcls1,
H2-Ob, Ch25h, Sowahc, Syngr2, Plxdc2, B2m, Itgb2, Cd300c2, Bcl2a1b, Fcgr2b, Cybb, Hexb, Xlr, Wfdc17, Pdcd1, Igfbp5, Tlr2, Pon3, Ctsh, Fuca1, Hpgd, Clec7a, Arhgap9, Cd180, Rac2,
Ang, Cd14, Rpl21, Klhl6, Lilrb4b, Ctsd, Bcl2a1d, H2-K1, Cd53, Gng5, Cd52, Abi3, Nckap1l, Lsp1, Gbp6, Csf1, C4b, Fcgr3, Haao, Fcgr1, Bcl2a1a, Lgmn, Rpl36a, Adk, Ly9,
Slc11a1, Plau, Gpr84, Gmfg, Rida, Npc2, Tent5c, Itgax, Cd9, Fcgr4, Siglecf, Cd48, Siglech, Tmem176b, Fcer1g, Ctsa, Slamf8, Grn, Rnase4, Lcp1, Gfap, Laptm4a, Dnase2a, Slc14a1, Milr1,
Anxa3, Cd63, Maff, Plek, Csf3r, Tyrobp, Olfml3, Bst2, Ifi30, Icam1, Atf3, Ccl3, Cd37, Ifitm3, Dcstamp, Tlr1, Gvin4, Phf11b, Lgals3bp, Ctsz, AI607873, Cytip, Iqgap3, Lilrb4a, Ifi27l2a

Down-regulated or lower (250):
Slc25a12, Akap17b, Fbh1, RP24-77E13.10, Dync2i1, Nat8f4, Vill, Lrfn4, Dok7, Srsf12, Fat3, Colq, Ece1, Rtel1, Col24a1, Scg2, Fzd10, Slc37a1, Adcy3, Gpr3, Dnajb5, Rab5if, Nrn1l, Myh11, Tmem72,
Ampd2, Rev1, Tcf7, Ca12, Metap1, Zfp641, Kcnq2, Pigo, Stim1, Ppp4r1, Hip1r, Tmem86b, Cbx2, Zc3h13, Lrrk2, Utp25, Insyn1, Kif3b, Lhfpl4, Peli3, C2cd5, Gdf10, Las1l, Slc26a10, Ache,
Slc7a4, Pcdhgb8, Slc9a5, Usp28, Dnah1, Peg3, Gfus, Elac2, Asic1, Cxadr, Jph2, Pank4, Tigd3, Ddhd2, Rps6kl1, Rab36, 1110038F14Rik, Ahi1, Unc45b, Nup210, Zfp612, Emc10, Cacnb1, Tmem121b, Actn2,
Muc3a, A930017M01Rik, Cabp7, Morc2b, Sugp2, Cnot1, Fbxw5, Clstn3, Bend4, D930048N14Rik, Cluh, Rgs8, Vgf, Rrp12, Cbarp, Rce1, Zkscan16, Cep63, Eml5, Cdh24, Nlgn2, Prrt3, Snrk, Zfp426, Zfp382,
Dhx30, Atp8b2, Cort, Tmem201, Kyat1, Dnajc27, Ttc39a, GM17349, Shc2, Mapkbp1, Plekha5, Cpne5, RP23-313J14.7, Sema5b, Safb, Gm1043, Sgsm1, Zfr2, Drc1, Ptpru, Ppargc1b, Prmt8, Yjefn3, Fam171a2, Lamc2,
Megf8, Gm11627, Pkd2l2, Map3k13, Vipr1, Slc39a3, Kcnq3, Tmem63c, Acta2, Htt, Abca3, Mn1, Nfx1, Cacna1i, Srf, Cx3cl1, Gm7367, Plcxd1, Aox3, Zfp512b, Kcnj12, Shisa7, RP23-385G14.1, Tspyl1, Usp11,
Cntrob, Hcrtr1, Trim11, Hs6st1, Cftr, C030048H21Rik, Mzf1, Vegfa, Rhbdl3, Rrp15, Xkr7, Tspyl2, Ssbp2, Mark1, Kdm6b, Tas1r3, Zfp235, Fibcd1, Srpk1, Fcho1, Ice1, Aoc2, Ryr1, Cnnm1, Papln,
Inpp5j, Rhot2, Sox12, Stab2, Col26a1, Plppr4, Fnbp1l, Snai3, 4933427D14Rik, Elp1, Kirrel2, Fzr1, Syt12, Ppp6r2, Atp2b3, Radil, Morc2a, Ace, Ltbp2, Retreg2, Tanc2, N4bp3, Zfp1006, Zmym6, Kctd17,
Fndc1, Dbnl, Pex6, Dele1, Hnrnpm, Trmt9b, Focad, Trib2, Tagln, Cacna1e, Rpe65, Rnft2, Zfp93, Nat8, Setx, Col11a1, Cracdl, Trappc4, Zfp879, Kdm4b, Cd276, Alk, Dpf1, Rapgef6, Trappc11,
Ccdc88c, Dnmt3a, Kcns2, Dll4, Ebf4, Etnk1, Gripap1, Hecw2, Ttll11, Gm20683, Fbxo9, Herc1, Lysmd4, Tor1b, Spred3, Agrn, Znrf1, Zmym3, Mroh7, Dusp8, Rnf4, Slc7a1, Cttnbp2, Tmem240, Ptprn

Study: GSE142633
